CPC006 PC3 24H-ku 0060648 trihydrochloride-10.0
Homo sapiens, Enrichr library LINCS L1000 Chem Pert

Set type: genes differentially expressed after treatment with a drug or compound
Resource: https://clue.io/

Up-regulated or higher (175):
JAG2, MAMLD1, CAPN9, H2BC4, JPT2, CCDC86, CGREF1, FZD9, ANGPTL2, CPLX2, CHAC1, PTGES, DHRS7, KLHL9, MARS1, QKI, CLEC4A, CS, CYP2C9, ODR4, RSU1, NRXN3, ERG28, AKR1C2, CALD1,
CASP6, C1orf116, ACKR4, ATXN1, PPP2R5D, ATP6V1G1, SZRD1, DYSF, ACAN, KRTAP9-9, DLG4, DDX4, KCNK1, ADAM22, TCP11L1, OSBPL7, IFI44L, DYRK2, HCFC2, EHD3, GPD2, AOX1, LST1, ANGEL2, ANG,
UBL4A, CCND1, CHODL, DBI, CXCL11, PSMG1, GRIK1, RASL12, C6orf120, DSTNP2, IDUA, TAF1A, DYNC1LI2, APOE, AURKA, AICDA, GBE1, PKP3, CBX4, ZMYM6, B3GALT4, GSTM1, TAF4, HRH1, BRD3OS,
FAM174C, DNAH3, GLRA2, HS2ST1, CAPN10, EI24, AMDHD2, LAMB4, AKAP8L, ERBB3, GHR, RASGRP2, INKA2, CEP104, DNMT3L, CTAGE11P, LONP2, LINC00472, PLGRKT, TWF2, APRT, EDEM3, CAPN1, CACNA1D, ARHGAP6,
ABR, BCL7C, ERBB2, EDA, CD4, ZNF407, ELF5, ARHGAP35, PRPH, KDM6A, COPS8, TRAP1, CLASP2, TLR5, RELB, CCNA2, PLS1, ELP4, ARID1A, ENTREP3, NABP1, ABCC8, PNP, CPNE3, RAD50,
DHX38, BABAM2, DST, TRAPPC3, LAMP2, INO80B, ETV2, BTN3A3, CACNB2, NOTCH1, CA4, EPOR, CRISP1, EN1, ANXA2P2, LSM14A, HFE, CCND2, ACAP1, BTN2A1, ATAD2, ATP6V0A1, DBP, LETM1, L1CAM,
CMPK1, ADAM23, CCDC144A, GZMH, PROM1, GCLC, P4HA2, COPS7B, NEU2, CTNNA1, CYP39A1, GABRA6, NPM1, CREM, PRAF2, CAPNS1, RETREG2, HDAC6, PLPBP, CDH17, C2CD2L, ASPH, FBXO28, CH25H, APOC1

Down-regulated or lower (209):
BAHD1, FTCD, CDH18, ATP2A3, TRAM2, TRIM2, RBM23, COL11A1, CDC27, CABIN1, UBE2L6, COBLL1, GIP, CLTA, JMJD6, TMEM267, NALF2, AKT1, FPGT, AP1M2, ACTR5, APC2, EXOSC4, TACC2, DDX6,
FBLN2, FCN2, TOP2A, AMBRA1, CLINT1, EIF4EBP1, CSGALNACT2, SZRD1, ADGRE3, GGA2, OGT, CASK, DDX5, GAPDH, CALD1, GYPA, EIF3H, MICALL1, GFER, CPEB1, NRAS, NENF, HBB, EDF1, ANXA2,
DDR1, FASLG, ANKRD12, ALDOB, STAT5B, C8orf44, ADCY1, MSH6, ATG4B, CCNF, ASNS, CLCN3, GNAT1, KNL1, ARID5A, ARL2BP, GRAMD1C, NIPSNAP2, CIRBP, HSF1, MYBL2, CACNA2D1, RAMP2, CALR, ATP6V1A,
CD84, ANKLE2, DSCC1, MVB12B, BGN, ATP6V1D, GRIA3, DCAKD, C22orf31, GPD2, FAM215A, MAP2K7, MROH9, KCTD5, TIMM9, ALOX12, FLJ11292, CTDP1, ARL1, CALML4, AGFG2, EPB41L1, HNRNPU, BCKDK, SINHCAF,
COMT, CAPZB, RRP12, BACH1, CD207, HGFAC, DEGS1, THAP11, CACNG1, KYAT3, DDOST, CDKN1C, B4GALT4, GUCY1A2, GNAS, OR2B2, CDK13, DIPK2B, FKBP1A, AMH, HRC, GNA15, FOLH1, DPP6, TMEM242,
ANKHD1, TFEB, KIFBP, ARRB2, ANXA3, GABRG2, BCL2L1, EBAG9, ADRB2, RUVBL1, ATF1, ERAP1, ADAM5, CHRNA4, ADCY2, GNB2, B4GALT7, C6orf47, ACAA2, EHD1, COL10A1, STK25, LAGE3, POLG2, DCTN3,
E2F3, APBB2, NOP14-AS1, GGNBP2, NAV2, GMIP, IKBKB, IKBKE, MRPL19, EED, KIF18B, ZC2HC1C, SHLD2, GPX7, EIF5A, CLDN7, RNMT, UGDH, CHRNA5, CDHR1, RTL10, H2AC6, DICER1, SLC5A6, PCM1,
HNRNPH3, CHAT, EPB41L2, PRKACA, DRC4, ARHGAP33, FGFR2, EIF2B1, BCL6, CDKL5, PAFAH1B3, EIF1AX, CIAO3, ALOX12B, BCL10, MTIF2, CNGB3, CYP1A1, AURKA, GGTLC2, NISCH, EIF3M, C7, ACSBG1, ALMS1,
CDKN2D, PTPRC, CHAF1B, UBE3B, PHKB, MAOB, LYRM1, ADH5, GTF2H5
